# A549 CIMETIDINE 10NM 24H

Organism: Homo sapiens
Source: Enrichr library Sciplex Drug Perturbation Signatures 2025
Set type: genes differentially expressed after treatment with a drug or compound
Resource: https://jaspar.elixir.no/

Up-regulated or higher (499):
NUP54, CBX3, LRP10, AP2A1, KNTC1, CLU, HNF4G, VWA8, HSPB1, GLIS3, AAGAB, UNKL, KIF21A, FGD4, TCTN1, AP2S1, IFT88, FSTL3, RPLP1, SCAMP1, RTN3, LMBR1, SLC3A2, EIF4B, PRIM2,
TRIM44, ARPC2, NOTCH3, ANXA1, GPAT3, NIPAL3, ZFAND5, CCT2, BRD10, PRXL2A, PDLIM5, VPS72, TMCC1, EXO1, SMC1A, MUSK, BMPR1A, AAK1, MMAB, KRT18, SH3D19, CACNB4, FASTKD1, HMMR, CACNB2,
TUT7, ZMPSTE24, LATS1, ANO6, RYK, PHGDH, OGFOD1, RBM47, POLA2, COBL, CCDC7, MAST2, ZC3HAV1, SETD2, MAPRE1, IFFO2, POLR1A, DNM1L, CHCHD3, DST, SCD, XRCC5, RPS13, UTRN, IGFBP3,
CACUL1, TTLL10, PFKFB3, STRN, SND1, GEN1, ATP2B1, FAT1, PPP2R2C, RPS23, SUMF2, KRTAP11-1, IQCJ-SCHIP1, RPS24, PHIP, TPX2, BSG, RPL6, S100A10, STX8, XRN1, HSPA4, AKR1B10, SIMC1, SH3PXD2A,
CLIP1, SPATS2, MSRB3, YBX1, CPLX2, CLOCK, SCFD2, ALDH3A1, RBBP7, SGPP1, HSPD1, POLA1, CDKAL1, PCCB, PDCD6IP, MTPN, IMMP2L, TMPO, PYGB, MYH9, WWC1, ACTG1, RPL23A, TNRC6B, CPSF2,
NOP53, MEGF9, WAPL, RPS21, PKP4, IPO9, XRCC2, CACNA2D1, KLHL23, CLN6, DHCR7, RPL23, WBP11, TGOLN2, ACTN4, SPIDR, SOCS6, VPS13C, TRIM26, BCL7A, SP3, SMC6, ARHGDIA, UBE2D3, CDK5RAP2,
UBE2I, KATNBL1, DDX6, PIGF, SRRM2, SLC1A5, MAP7, GNPDA1, CLASRP, MLH3, ARL15, MED13L, RPS4X, ZNF438, RPS19, VKORC1L1, PTK2, DELE1, USP40, DIAPH3, RBFOX2, EMC3, B4GALT5, TOP2A, RPL18,
ETNK1, ZCCHC7, PDS5A, RALGPS2, TNS3, TBC1D4, FANCI, PTRH2, PITPNB, COPA, CWC27, DNMBP, ATXN10, SLBP, SNX14, CYTH2, ARPP19, SPPL2A, TCERG1, RRP1B, PMM2, MEIS2, HPGD, AVL9, POLR2L,
EMC7, OCRL, AVEN, NEDD4L, CEMIP, CPEB2, PPP3CB, RIC8B, SMG6, CBX5, RBBP6, SEC16A, TMEM65, PDE7B, EXOC6, POLR2A, KRT8, KRT7, CALM1, EIF6, ASPH, EPAS1, ATXN7L1, NCOR1, COX6A1,
SENP1, KLF6, NEBL, PRC1, FOXN2, NPLOC4, POTEF, KIF23, RAD51B, ZCCHC8, BABAM2, ARHGAP12, SMC4, ACACA, CLDN1, AKAP13, ENO1, MGAT5, CNTN1, FBXO36, NRCAM, FASN, OSBPL10, MTOR, PRPF6,
RAPGEF1, USP47, CDC73, CREM, WDR35, ARID1B, UBL4A, DIAPH2, RPL9, RPN1, FAU, SLC35B4, AFTPH, ZDHHC14, CEP128, HUWE1, RASAL2, GAPDH, SMARCA5, STK24, CD44, NQO1, CHD6, PHF20L1, PAWR,
ACER3, CEP152, RAB22A, KPNB1, CA12, BAG5, TAOK1, CADM1, RFX7, DIPK1A, ZSCAN5A, COP1, USP49, RECK, TULP3, PRR11, DGKD, ABHD12, COL5A2, PTMA, ANKRD27, ACD, P4HA1, NCLN, KPNA2,
ZBTB43, TOMM20, DOCK1, PRKD1, CENPP, PPP1R12A, SCAF4, FAM13A, RABL6, CAVIN1, WDHD1, DNA2, HOMER2, ATMIN, DHDDS, FOXK1, TNPO3, MYEOV, FUBP1, RNASEH1, GTF2I, SMARCAD1, BPTF, PPP4R1, MAP4K3,
DIAPH1, CHD7, SKIC3, NHS, PTP4A1, MRTFB, KIF20B, ZNF106, ATP5MC1, ACOT9, KRT81, ECI1, GOLIM4, FBXO11, PLEKHA5, COMMD1, WWP1, ATAD2, ODF2, ADIPOR2, FTL, HIPK2, CSDE1, MALT1, TAF1D,
KIF18A, KIF3A, EIF4G2, HSPH1, MKI67, SMPD4, PEDS1, AHCYL1, CRTAP, ROBO1, CPAP, CEP192, PPP6R3, BLZF1, ENAH, CELF1, SEMA3C, TRAPPC13, TMEM97, MYDGF, GSTP1, RSRC1, BLTP2, FTO, CEMIP2,
POLE2, HINT1, RERE, LRPPRC, PLCB4, CNOT11, EIF4G3, RAB11A, ZNF875, PCNX1, ARHGAP24, PRRC2C, SLC6A6, VPS13B, PALS2, SLC23A1, FLNB, EDF1, MORC4, PTPRK, SOCS4, RUSC2, CSTF3, PFN1, ANXA2,
GOLGA3, SNRPD2, SRRM1, BASP1, PNKP, FLNA, PDE3A, DCBLD1, CYP4F11, EXT1, CDK17, LARP1, IPO8, DENND5A, TNFRSF10A, LTAP1, CDCA2, TPM3, NADK, COA1, H3-3B, UTY, NUMB, BRI3BP, TMX1,
MPG, MAP2K4, TYW1B, TCF7L2, RPS9, LPIN1, UTP20, FILIP1, YME1L1, PLCE1, PARPBP, PDE4D, GRB2, LYST, SPTLC2, ANXA4, HACD2, PLD5, BIRC5, BRCA1, RBM26, FAM20B, SMARCC1, RMND5B, KIF14,
PPP3CA, SYNGAP1, CASP8, USP32, MIS18BP1, ASH1L, KRT19, TMOD3, WDR70, TRIP12, SH3RF1, MICU2, MYL6, SLC41A2, ITFG1, EPB41L4A, SLC31A1, GOLPH3, DMXL2, IGSF1, SKA2, IBTK, CASK, PABPC1, LMNB1,
HSP90AA1, ARHGAP35, IARS1, CYRIB, HMGA1, POLE, RPS8, UNC45A, RABEPK, HSP90B1, IL1R1, PSMD1, CCDC18, CRADD, FAF1, KMT2C, MMS22L, RPL3, FNDC3B, NFYB, SNU13, ACLY, IGSF11, PDZD8

Down-regulated or lower (500):
NEDD4, PLEKHH2, RAI1, TBCE, TENT2, ARHGAP26, ZBTB4, RAB1A, GPRIN3, RAB5A, SLC25A43, MIER1, ZHX3, FARP2, NBEAL1, SMG1, TRPC1, UBE2R2, ANXA11, SMURF2, TTC27, ESYT2, DIS3L2, NEMF, TNPO1,
TACC2, HEATR5B, DEAF1, CHD9, CDC27, KIAA0319L, LRP5, KYNU, NSMCE2, PARP4, JUP, LAMB1, RPS29, ETHE1, SLMAP, SLC38A7, BRIP1, NBEA, SLC4A2, VDAC1, CCNY, USP36, FBXO17, AARS1, RIOK3,
TGFBR1, PATJ, GRAMD1A, ABCC1, ARFGEF1, RPS15, NOSTRIN, LONP2, MEIS3, SMIM14, ITGB1, EXOC4, FOSL1, NUP98, PROSER2, MAP2K2, NR1D2, BCR, PREPL, ZKSCAN1, INPP4B, PTPRF, ZNF331, TOP3A, DCBLD2,
ASXL1, TRA2A, TEAD1, GPATCH8, MSI2, METTL8, SLC25A2, RHOT1, TAF1, LETMD1, SMAD3, UBE2D2, PCDHB16, EEF1D, PKM, MTREX, NEK7, PLCB1, PPA2, VEZF1, KMT2E, ARHGAP18, SPRED2, YWHAG, RNF149,
TBK1, SPIRE1, PACS1, TANK, DENND4A, ADAM10, HSD17B11, SLTM, CYP20A1, HIBADH, ATXN2, TRIO, ATP5F1B, PUM1, TNS4, DAPK1, TAOK3, ANK3, GPR39, S100A4, OGA, CUX1, PRDM2, FBL, TMEM41B,
AKAP12, CNTNAP3B, SCFD1, EGFR, SLC20A2, TTC7A, DDX46, ALDH3B1, CBFA2T2, PPM1B, FADS2, NUP88, RALY, SREBF2, MORF4L1, NSD2, CLIC4, ZNF518A, TNFRSF10B, GNE, DNAJB6, CTBP2, EFNA5, CSTPP1, FCGBP,
STX5, MINDY2, NFAT5, ITGB5, BCL2L1, MAPKBP1, VIM, UBA2, BLVRB, LDHA, SHTN1, PDE4B, TCF12, KANSL1, ATG7, DNAJC16, BAZ2A, RPS11, PIBF1, FUT8, TPM1, MKLN1, TAF15, HIP1, CRIM1,
RNF213, SLC16A4, TNFSF15, FGD6, HGD, PROCR, MCU, EHBP1, NR3C1, NECTIN2, MAGI2, PRKCE, CBFB, MAP3K2, COL4A5, KANK1, SERPINE1, THSD7A, PUM2, RIC1, PTPRA, RHBDF2, RNF19A, MRPL13, RABEP1,
UBR1, ARHGEF12, NUCKS1, FMN1, IL18, RNF217, DSTN, TAF3, SIPA1L3, USP3, PROSER3, ABLIM1, DNPEP, TOB1, TUT4, ZNF33B, ELMO1, AUH, JMJD1C, PPP1R9A, RAPH1, LRMDA, EEF1A1, TOM1L2, AHNAK2,
SMAD2, RBFOX3, CCT4, CENATAC, ASAP2, MAPK8, TBC1D8, MBTD1, DDX52, MUC5B, KIAA1549, EPS15, PLAUR, SHANK2, ATP6V1A, DAG1, SLC35F3, FOXP1, TECPR2, NRG1, CHN1, ZNRF1, PTPRJ, KIF16B, UBE2H,
SHLD2, BCAS3, FAM107B, LGSN, LPGAT1, DDRGK1, BICC1, PM20D1, OSBPL1A, APP, NPTN, RANBP2, MTFMT, FN1, CLNS1A, RACK1, CFH, ZFAND6, SLC17A5, FAM193B, CHST11, XIAP, ACTR3, TPM4, NCOA3,
CDK19, CAMK2G, RNF220, EVA1C, P4HB, PPM1H, BRD4, PAFAH1B1, APBB2, HDAC8, OLA1, RPS7, SKIL, MYO1B, GPRC5A, CYP2S1, HNRNPL, ADNP, FAF2, DOCK4, ENSA, ABTB3, PPP1CA, ABHD3, ANO10,
SFTPA2, MED29, TBL1X, SLC38A10, LPP, PITPNA, ANKFY1, SEC23A, MZT2A, IGF2BP2, SPTAN1, TCEA1, TXNDC11, CALU, SSH1, DLGAP4, POGZ, PDCD4, BMERB1, BAIAP2L1, MDFIC, DOCK5, IRS1, ATXN1, ACBD6,
SQSTM1, MTDH, IGFBP4, RBM8A, MORF4L2, GFPT1, ETV6, LGR4, HERC4, RBM39, RBM33, NHSL1, CSGALNACT1, ABCC2, FBXL20, LRP12, SYAP1, FGB, THSD4, NFE2L2, UBAP2, LGALS3BP, EZR, KNOP1, GPC6,
OGDH, PCSK5, ZFR, WRN, TXNRD1, HSPA9, PTPN4, UGDH, LMTK2, WDPCP, CD2AP, SATB2, NCOA6, DHX29, PTGR1, FMNL2, GPX2, VPS51, PRKCSH, SLC22A3, LTBP1, MSH2, ZZZ3, SYNJ2, PCNP,
OST4, FNDC3A, ITGB4, SHLD1, HDLBP, RPN2, CLIP2, ZNF207, ZMAT4, TENT4A, CSNK2A2, PCDH9, IRS2, BMPR2, ABCC3, SPTBN1, ASAP1, SYMPK, ITPRIPL2, IPO11, SCARB1, VPS53, ATP8B1, UBASH3B, DENND4C,
DNAAF9, ARHGEF28, UBE3C, CD81, MUC5AC, ALCAM, SMAD5, IGBP1, FGA, WWTR1, GRIN2D, SLC7A11, NR4A1, KIAA0232, PGRMC2, PMEPA1, KDM2A, KLF5, PLIN3, IGF2BP3, MYADM, DOCK6, NCOR2, PAN3, BIRC6,
RAB2A, GCNT3, CCDC57, APTX, GALNT10, CACNA1D, RLF, RFX2, IGF1R, DCTN1, SINHCAF, GPCPD1, RHPN2, HGSNAT, PALLD, TMTC2, PDGFD, TANC2, TGFBI, MLPH, IDH1, SLC12A2, PTPN12, SNX24, SNAP25,
TFPI, KTN1, ERRFI1, TMEM120B, STARD7, CNTNAP3, TRPM7, ADAM17, IWS1, NXN, USP8, STRN3, UBR4, MTHFD1L, CPLANE1, SERF2, SLC38A2, USP53, NFIA, ZDHHC17, CCAR1, RPS20, RPS5, PPP2CB, TPT1,
TBC1D16, ARL6IP5, PON3, PRTG, XPNPEP3, PLPP1, TESC, PDE8B, CP, GGNBP2, RMND5A, NUP153, TOM1L1, STAT3, ATF6, ABCC4, LLGL2, HOOK2, CMIP, YWHAQ, ATP2A2, MAGT1, LUC7L, NT5C2, FBXL17
